Organism: Mus musculus
Source: Enrichr library HDSigDB Mouse 2021
Set type: gene signatures collected for Huntington's disease research
Resource: https://www.hdinhd.org/

Genes (292):
Abhd11, Aco2, Acox1, Acy1, Adap1, Adck1, Adi1, Adk, Afg3l2, Ahsa1, Akt1s1, Alg1, Alg14, Alg8, Alyreffm7, Ankhd1, Ap1b1, Ap5s1, Apex2, Apobr, Arhgef10l, Armc5, Armc6, Arpin, Atf5,
Atl3, Atp2a2, Atp6v1f, Aven, Banf1, Bckdha, Blnk, Bmp2k, Bpnt2, Btk, C1qc, Calr, Capn1, Card9, Ccdc34, Ccdc43, Ccdc81, Ccl2, Cd84, Cep152, Cetn2, Cfp, Chchd3, Chmp2a, Chst14,
Clec7a, Cnih1, Cnpy3, Coa4, Commd1, Coprs, Coq2, Coq7, Cox8a, Cpap, Cplane2, Crtap, Csf3r, Cul5, Cxcl12, Cyb5d1, Ddt, Dera, Dhrs4, Dhrsx, Dnaja4, Dnajb12, Dnajc11, Dnajc3, Dnm1l,
Dnpep, Dock1, Dock7, Dph2, Dpp3, Dpp9, Drosha, Dsn1, Dus3l, Ebna1bp2, Ecd, Eif2b3, Eif3c, Elovl1, Enc1, Ermap, Exosc3, Fam174a, Fam91a1, Fancd2, Fastkd1, Fbxo6, Fermt3, Fez2, Fmnl2,
Folr2, Frmd4a, Fuca2, Fuom, G6pc3, Gart, Gbe1, Gfm1, Gimap8, Gmip, Gmppb, Gosr2, Gpatch2, Gpatch4, Gpr84, Gtf2f2, Gtf2ird2, Gtf3c6, Guf1, Hamp2, Hdgf, Hint3, Hsp90b1, Hsph1, Hyou1,
Icam1, Idh2, Ing3, Ipo13, Ipo4, Iqcg, Iqck, Irak1, Itfg2, Itga4, Itpa, Kcnj5, Kcnk6, Kcnma1, Kdelr2, Knop1, Lair1, Lancl2, Larp7-ps, Letm1, Lgals9, Loxl3, Lrfn4, Lyrm2, Maged2,
Man2b2, Marco, Mccc2, Mcm5, Med8, Mettl1, Mgll, Micos13, Miip, Mpdu1, Mphosph6, Mrpl15, Mrpl24, Mrpl27, Mrpl54, Mrps35, Mrps7, Mtmr12, Mvb12b, Myo1e, Myo5a, Myo7a, Naaa, Naga, Nans,
Ndufa10, Ndufa9, Ndufs1, Nfkbib, Nln, Nog, Nol6, Nr1h3, Nras, Nrp1, Nrp2, Nsdhl, Nupr1, Os9, Pak1ip1, Parvb, Parvg, Pbp2, Pcbd1, Pccb, Pde12, Pdia6, Pepd, Pex10, Pgls,
Phpt1, Pigw, Plod3, Pmp22, Poglut3, Pold3, Polr1c, Prr11, Prxl2a, Prxl2c, Ptrh1, Ptrhd1, Rab5c, Rad51ap1, Rap2a, Rarres1, Rasgrp3, Rassf4, Rbm28, Rbm3, Rbmx, Rbmxl1, Rcn1, Rgs12, Rmdn1,
Rnh1, Rpe, Rps21, Rps6ka4, Rrbp1, Rrp12, Rrp15, Rrp9, Rtl6, Rtn4r, Scarb1, Scimp, Sec23b, Setdb2, Sfxn4, Sgpl1, Sidt2, Siglecl2, Slc27a3, Slc2a8, Slc2a9, Slc35b1, Slc38a7, Slc46a1, Slc5a6,
Smarcb1, Snrpc, Snrpf, Snx8, Spag7, Spats2l, Spcs3, Spryd4, Srm, Srpk2, Stab1, Stk32c, Sulf2, Susd1, Tango2, Thoc6, Tigar, Timm21, Tmco4, Tmem268, Tnfaip2, Tnfsf13, Tor3a, Tor4a, Tpcn2,
Trex2, Trmt1, Trpv2, Tspan4, Ttf2, Tuba1a, Tuba1b, Tubb4b, Txndc17, Ufc1, Ufm1, Vps29, Wdr12, Wdr90, Yif1b, Zbtb3, Zdhhc24

Gene list: Genes Down-Regulated In Genes Changed In HDACi 4B Vs Vehicle Treated Friedreich Ataxia Carrier Blood Cells GSE30933
Study: GSE30933
